Set: LJP005 HEPG2 24H-PF-477736-0.12
Species: Homo sapiens
Database: Enrichr library LINCS L1000 Chem Pert
Set type: genes differentially expressed after treatment with a drug or compound
Resource: https://clue.io/

Up-regulated or higher (61):
ADGRG6, ALDH1A3, AREG, ARG2, CCN2, CD52, CD9, CDKN1A, CHRDL1, CLCA1, CREM, CST1, CTSZ, CYP1B1, CYP3A5, EMP1, F2RL1, GAGE3, GAS6, HAPLN1, IFI27, IGFBP1, IGFBP3, INHBA, INPP1,
ISG20, ITGA6, ITGAV, KRT18, LAMB1, LAMC2, LCN2, LRP10, LXN, MDK, MIR22HG, MUC2, MYO5C, NOS3, NR4A2, PERP, PLXNA1, POSTN, PPP1R16B, REG1A, RHOF, S100A11, SERPINE1, SLC2A3, SPA17,
STEAP1, STK10, TAX1BP3, TFF1, TFPI2, TGM2, THBS1, TM4SF20, TP53I3, TUBB6, YPEL5

Down-regulated or lower (41):
WNT5A IL13RA2 SPARC VCAM1 CPVL NREP DDX17 CXCL14 CYP51A1 C4BPA HSPD1 BEX1 CCNA2 TSPAN7 FABP7 NPY1R COL3A1 JCHAIN MELK ZWINT HMGCR GINS1 PPID PDAP1 NR2F1
GANAB GATM TNC S100A8 FHL1 ZDHHC6 AK2 CD36 FUS RAD23B BIRC5 KANK1 CXCL13 MCM6 AQP1 CFB
